Set: MPZL3
Species: Homo sapiens
Database: Harmonizome dataset CM4AI KOLF21J CRISPRi Gene Perturbation Atlas
Description: myelin protein zero-like 3.  (NCBI Entrez Gene Database, 196264)
Set type: gene perturbation
Association: gene-gene perturbation associations by differential expression of gene A following perturbation of gene B
Measurement: gene expression by RNA-seq

Increased expression (215):
OR14A16, SLC10A6, CYP4A22, HES2, CEACAM8, ITIH2, SLC1A7, MYL4, SLC39A12, BMP5, PRDM13, TMPRSS7, TRPC5OS, ATOH1, KRT77, LBX2, SOWAHB, TRIM42, PMCH, METTL21C, AQP1, H3-5, TNNI1, SNTN, CCDC166,
PSMA8, LYZL4, LYZL1, HEPACAM, EIF2S3B, STOML3, SEPTIN14, PITX2, AANAT, ABRA, RHOJ, SPI1, ACVRL1, C3orf22, LRRN4CL, CD93, HLX, HLF, KRTAP10-12, SLC22A16, ZNF98, HNF1A, CAPN8, TMIE, PTGDR2,
S100B, FCGR2A, OR51B5, FCER2, PTP4A1, TMEM235, RAE1, SLC5A7, SFTPC, CXCL2, ARHGEF15, GRIA2, SLC30A4, RSPO3, LRG1, PTH2, PDYN, RAX, GLUD2, NDP, TMEM176B, CYP2E1, CELF3, OR8A1, SLC26A1,
CDKN2A, GLT6D1, RGS4, SRARP, KCNN4, CCL15, SPAAR, DRD2, CFAP276, MAB21L2, HKDC1, TRADD, FBP1, TSPAN19, CDHR5, TAFA3, TBXT, SPATA31A1, LRRC25, SLC22A24, THBD, RGS8, PNMA6F, CTRB1, LHX5,
CTSS, AGAP2, ZC3H12D, SLC17A8, PTPN22, ASTL, KLK6, EGR3, P2RX1, NHERF4, FOXN4, AQP6, CST9, GPRASP3, SMIM22, CEACAM16, CIMIP1, ITGAM, DEPP1, ANKS4B, SCGB1A1, PRSS54, AGR2, PTGDS, TBC1D26,
ANKRD33, C9orf57, FAM25A, ABCA10, CMPK2, TEKTL1, PMP2, CLEC7A, HAMP, RIIAD1, MR1, TEX13D, GK3, APOF, PRND, PDK4, MPC1L, WFIKKN2, CABP7, ZNF835, NOTO, C3orf49, EFCAB12, RHD, IGFBP2,
CACNB3, IL18R1, TRIM37, C1QTNF4, NKAPD1, FOCAD, GAS6, KLHL26, TOMM40, HSF2, FAM149A, CSGALNACT2, CLDN12, OLFML3, HS3ST4, PCP4L1, BARX1, TRPM6, ICAM5, SPON2, COX7A1, P2RX3, RBBP5, LSM6, ZC3H8,
TBX20, AVP, PHOX2A, GNPDA1, DIP2B, INTS5, TTC21A, TTC9C, SPTBN5, IGF2BP2, NAPSA, SLC36A4, BNC2, KAT7, PIK3CD, MRPL32, FDX2, ST3GAL2, TRAF5, VPS53, SCFD1, NHSL3, KCTD3, TMEM276, CDK6,
FARP2, PPM1E, CNOT12, VMAC, SF3B5, RPS25, CMC2, EMID1, TRMT1, TMEM126A, CALB2, MMRN2, UFSP1, RNF38, XYLT2

Decreased expression (115):
ANKRD55, CA7, ZNF436, ADPRH, NYX, RAG1, PDCD11, LYPD1, CRB1, TXLNB, ZNF99, KAZALD1, ITK, ZNF467, TM4SF1, PHOSPHO1, ATG4A, GYS2, PGM5, TMEM86A, SLC22A13, CARD9, EDAR, RSPH10B, STRIT1,
H4C14, CDH24, RHCG, GPR83, DAPL1, PAPOLB, RBM24, RASAL3, IL1B, ATP2B3, DRC1, PCSK1, SYBU, RNF185, ZDHHC24, TFB1M, ARHGEF33, RAI14, CENPU, LRRFIP1, RNF4, MRPS33, CIRSR, NINJ2, UROS,
ZNF311, EXOSC5, NDFIP2, SPDYE17, BCAT1, SPRY1, MSH4, UBE4A, LSS, UBE2W, UPK1B, C6orf163, TMEM229A, PNMA8C, MARCHF5, ALDH3A2, MUC19, SULT2B1, KIAA0040, ARSJ, PCSK4, ACAA1, OGT, KDM7A, CAPG,
RYK, MIGA2, DLG4, BCL2L10, ALOX12B, UBXN10, CLIC2, TDRD1, NOP9, LAS1L, KRAS, IPCEF1, LAMA2, TMEM94, PRRG2, IGSF6, LGALS9, TFAP2E, HSD17B12, SMNDC1, MOB1B, PRDM7, HAUS5, CKAP2, CDC25C,
CNIH3, PIGH, ATIC, ADM2, CLTRN, KITLG, NUDT2, ZFPM1, SPIRE1, IDH3A, MRPL52, RNF8, CYP4X1, MED22, CEP85L
